# BRD-A17065207_Brefeldin A_PC3_24.0_h_10.0_um

Organism: Homo sapiens
Source: Harmonizome dataset LINCS L1000 CMAP Signatures of Differentially Expressed Genes for Small Molecules
Set type: small molecule perturbation
Association: gene-small molecule associations by differential expression of gene following small molecule perturbation
Measurement: gene expression by L1000 assay

Increased expression (118):
1060P11.3, AARS1, ACBD3, AKAP9, ARF4, ARFGAP3, ARMCX3, ASNS, ASS1, ATF3, ATF4, BAZ2B, BBOF1, BBX, C2CD2L, CARS1, CBLB, CBS, CCDC28A, CCNA1, CCPG1, CD55, CDK2AP2, CDKN1A, CLINT1,
COPA, CTH, DDIT3, DDIT4, DNAJB2, DNAJB9, DYRK3, EIF2AK3, FKBP11, FNDC3A, FNDC3B, FOXO4, GARS1, GFPT1, GOLGA5, GOLGB1, GOLT1B, GORASP2, GPM6B, HDLBP, HERPUD1, HMOX1, HSPA13, HYOU1, ICAM3,
IFT20, KCNK1, KDELR3, KIZ, LMBRD1, MAFF, MAGEA3, MAGEA6, MAGED1, MAGEH1, MAP1LC3B, MED8, MICALL1, MPC1, MT1F, MXI1, NDRG1, NFKBIB, NLGN4X, NPRL2, NUCB2, NUPR1, OSER1, PER1, PHF1,
PJA2, POU2AF1, PTP4A1, RAB5A, RABAC1, RBKS, RCAN1, RIOK3, RNMT, RRBP1, RRP12, S100P, SAT1, SCRG1, SEC23B, SEC24A, SEC24D, SEC31A, SEL1L, SERP1, SLC26A2, SLC30A5, SLC39A14, SQSTM1, SRPRA,
SSR1, STT3A, SUCO, SULT1A1, TERT, TM9SF2, TMT1A, TXNDC15, TXNIP, USO1, VEGFA, WDR45, WIPI1, XBP1, YIF1A, YIPF3, ZFP36, ZNF451

Decreased expression (231):
IFI44L, ADGRE5, SCARB1, HOXC6, KIF14, RAD51AP1, FAM111A, NTS, NET1, DLGAP5, ELK3, CAV1, GMNN, KIF18B, CCNA2, PMEPA1, COL4A1, PRKCA, ZFP36L1, GAL, BEX3, LAPTM4B, DNAJA1, SRSF7, TSPAN8,
KANK2, SKP2, JPT1, CNN3, PBK, NEK2, SERPINE1, HMGA2, FOXM1, EFEMP1, S100A2, TFDP1, KIF11, NR2F2, DKK1, WWP1, SMARCA4, PRKCD, FERMT1, ITGB5, TMSB15A, CKAP2, ENG, CENPN, MCM2,
TUBB2A, IFIT1, EFHD2, PRC1, ETS2, NME4, H2AX, ESPL1, POLE2, LGALS3BP, KIF20A, RRM2, TGFBR2, MARCKSL1, SET, QDPR, ASPM, ATP1B1, CDK1, OIP5, PXMP2, TACSTD2, S100A10, MCM6, EMP2,
FAT1, HMMR, ADIRF, PLAU, COTL1, ASF1B, CALM3, CCNF, OAS3, TNFAIP2, TRIB2, TMEM158, PBX3, FEN1, CDC25A, G0S2, KRT19, PLXNA1, RFC3, SMAD3, KIF15, CSE1L, NAV3, NKX3-1, RFC5,
TMPO, SMARCD2, RBP1, KIF2C, FASN, CENPU, HLA-DQB1, MCM3, ANP32A, ARPC1B, DUSP4, LMNB2, CENPE, RRM1, ZWINT, TPM1, SERPINF1, H1-10, NFE2L3, G3BP1, SCD, LAMA3, SPTBN1, FXYD2, BIK,
MCM10, STEAP1, TNC, RACGAP1, CENPA, MELK, STMN1, HMGCS1, MMD, TGFB1, FAH, GTSE1, UBE2C, AKAP12, KRT8, LMNB1, GINS2, CD44, MCM4, PRKAR2B, PCLAF, KRT18, MAFB, LTB, CDKN3,
PKM, TNFSF10, CTSZ, VCAN, CENPF, COL4A2, PLBD1, ALDH1A3, CDK2, ATAD2, TMEM97, NRIP1, NBL1, PLK1, FLNA, PHLDA1, HSPB8, ME1, TYMS, MKI67, CCNB2, SOX9, SFN, BIN1, BUB1,
RGS2, AXL, TACC3, PRIM1, CBR3, NUSAP1, CDC42EP3, MLLT11, TM4SF1, AZGP1, MTERF3, TMEM164, LAP3, AURKB, HSPB1, STX1A, MYH11, SORD, HJURP, IGFBP3, TPX2, TUBB6, CHRDL1, HOXB7, SOX4,
MTF2, HOXB2, NCAPG, HES1, C1QB, IL1B, NAP1L1, CCND1, SNX10, CDCA3, BIRC5, HMGB1, PIMREG, MAD2L1, CEP55, FLRT2, HOXA10, TOP2A, FANCI, BCL2A1, PEBP1, ENC1, DCK, KIF23, DTL,
SPC25, C1QA, IL13RA2, AK4, CRYBG1, ITGA6
